Gene set: Escherichia coli_mouse_bladder urothelium_GDS2977_microbe:76
Species: Mus musculus
Database: Enrichr library Microbe Perturbations from GEO
Study: GDS2977
Set type: genes differentially expressed after infection
Resource: http://www.ncbi.nlm.nih.gov/geo/

Up-regulated or higher (225):
Arln, Actb, Actg1, Actn4, Actr2, Aebp2, Akr1b1, Akr1b8, Anapc13, Anxa1, Anxa3, Aprt, Arpc2, Arpc3, Atf4, Atp5mc3, Atp5me, Atp5mf, Atp5pd, Atp6v0c, B2m, Blcap, Blmh, Ccng1, Ccz1,
Cd14, Cd24a, Cdcp1, Cdh1, Cdkn1a, Cdkn2b, Cfl1, Chchd1, Chchd4, Clca2, Cldn7, Clic1, Cltc, Clu, Cndp2, Cnih4, Cntd1, Cox5a, Cox5b, Cox6b1, Cstb, Ctnnb1, Ctsh, Cycs, Ddx39a,
Dhcr7, Dnajb1, Dsp, Dynll1, Ebpl, Eef1g, Egr1, Ei24, Elovl1, Elovl5, Elp2, Ero1a, Esd, Etfb, Ets2, Ezr, Fabp5, Fbp1, Fdx1, Flnb, Fh1, Fos, Fxyd3, Rps18-ps6, Gm11847, Gm12191,
Gm13363, Gm3150, GM3601, Gm6788, Gm7536, Rbx1-ps, Gng5, Golga2, Gpx1, Grn, Gsdmc, Gsta4, Gsto1, H2az1, H3f3b, Hacd2, Hacd3, Hif1a, Hint1, Hmgn1, Hnrnpab, Hopx, Hspa1b, Hspa5, Hspa8,
Idh1, Ier3, Ifitm3, Il33, Impdh2, Inpp5j, Kpna2, Krt15, Krt18, Krt19, Krt23, Krt5, Krt7, Krt8, Lad1, Laptm4b, Ldha, LOC100044627, LOC630855, Lsm8, Ly6d, Ly6a, Mal, Micos10, Mrfap1,
Myh9, Ndufa13, Ndufa2, Ndufa5, Ndufb6, Ndufb7, Ndufb9, Ndufv2, Neat1, Nfkbia, Nucb2, P4hb, Pgd, Phlda1, Plat, Plet1, Polr2l, Pom121, Ppa1, Ppp2r1b, Preb, Prkab1, Prmt2, Prss22, Psma3,
Psma5, Psma6, Psmb6, Psme2, Ptger4, Ptp4a2, Pttg1ip, Ran, Rbbp7, Rcn1, Reg3g, Ripk4, Rnase4, Rnf7, Rpl11, Rpl13a, Rpl23, Rpl26, Rpl31-ps12, Rpl31-ps17, Rpl35a, Rpl36al, Rpl38, Rpl7, Rpl7a,
Rpl8, Rplp1, Rpn1, Rps17, Rps18, Rps20, Rps21, Rps23, Rps27a, Rps28, Rps8, S100a5, S100a6, Sdc1, Sdhb, Sec61b, Sem1, Serpina3n, Sertad1, Shisa5, Slc25a5, Slx9, Smim14, Snhg8, Snrpe,
Sprr1a, Sprr2f, Sumo2, Taldo1, Tdg, Tkt, Tmsb4x, Tnfaip2, Tnfrsf12a, Tpt1, Tspan13, Tspan8, Tuba1b, Tuba1c, Tuba4a, Uba52, Ugt2b34, Uqcr11, Vcp, Vmp1, Wasl, Wfdc2, Xbp1, Ybx1

Down-regulated or lower (375):
Rpl27, Gltp, Gtf2b, Ndufa3, Hexa, Abcd3, Lamtor1, Dstn, Ermp1, Chmp5, Rpl17-ps9, Apex1, Slc25a39, Spint2, Blvra, Rpl17-ps10, Dusp16, Ndrg1, Prdx5, Usb1, Mrpl2, Matr3, Zmpste24, Ywhaq, F2r,
Eif3e, Dlg1, Tm9sf2, Eci2, Luc7l3, Gm8225, Rtn3, Rpl21, Naxd, Sdf2, Rplp0, Cox6a1, Psma2, Hsd17b10, Upk3a, Cct6a, Gm13430, Cdpf1, Fgf1, Itm2a, Tmem109, Rpl22, Tmem123, Gsn, Hsdl2,
Paip2, Tceal9, Gdi2, Pip4p2, Mt1, Cct3, Abhd12, Ptgr1, Foxa1, Mt2, Rpl14, Dcn, Rab27b, Gm2a, Ttr, Rab33b, Unc50, Ctse, Rps3a1, Tprg1l, Ppia, Qdpr, Romo1, Gm10709, Pgrmc1,
Pltp, Naca, Fau, Rpl34, Yif1a, Higd2a, Nfe2l2, Cldn8, Sprr2a1, Selenop, Ccm2, Rps27rt, Rps11, Adh1, Atp5pf, Stard10, Pdha1, Parm1, Sptssb, Ugdh, Idh3g, Gng11, Tmbim6, G6pdx, Ndufs6,
Anapc5, Decr1, Rhno1, Rpl31, Wfdc15b, Hadhb, Gm4076, Ndufb11, Nrarp, Hsd17b11, Vti1b, Hadh, Rps7, Zcchc7, Rnaset2a, Skp1, Rps16-ps2, Gm16374, Pebp1, Gstm3, Rgs5, Fabp4, Arfgap2, Ctbp1, Ubc,
Hint2, Sap18b, Rpl28, Prpsap1, Mrps28, Rps14, Gm19579, Phldb2, Ptprf, Rps29, Gpi1, Ddx1, Rps13, Coq9, Zranb2, Itm2c, Srsf5, Col6a3, Gm10268, Mylip, Rpl6, Ppdpf, Cd81, Ap1b1, Ech1,
Tcp1, Fyco1, Pgap4, Cst3, Npc2, Tspan6, Nop10, Park7, Med10, Arl3, Meg3, Gm12481, Map1lc3b, Oaz1, Mmp2, Ppfibp2, Chmp2a, Rack1, Cnbp, Morf4l1-ps1, Pfn2, Mgst1, Sytl2, Rpl36, Dcxr,
Gm5526, Snx17, Eef1a1, Chd6, Col3a1, LOC100505293, Cox4i1, Gm16136, Sash1, Rpl3, Upk1a, Uqcrc2, Sin3b, Hax1, Cystm1, Rpl37rt, Ankrd46, Gpn1, Atp6ap2, Rtn4, Pls3, Atp6v1d, Dhx40, Fnta, Itm2b,
GM19558, Efs, Morf4l1, Pdzk1ip1, Map4k3, Syap1, Tgfbi, Naxe, Atp6v1g1, Glod4, Rnf128, Sod1, Rpl35, Scp2, Gm10335, Rpl41, Pygb, Dap, Hsd17b2, Tmem45b, Chchd2, Acot1, Igsf5, Upk3b, Acadsb,
Brk1, Serping1, Osbpl2, Tcta, Myl12a, Nlk, Sh3gl2, Bscl2, Atp5f1d, Atp6v0e, Col1a2, Clta, Eif3g, Antkmt, Krt20, Wdr45b, Bbox1, Gstm4, Akr1a1, Gstp1, Ndufb3, Rps6-ps4, Gpam, LOC100048552, Stt3b,
Gm16409, Acat1, Cnpy2, Pacsin2, Eef1b2, Srp14, Dad1, Slc44a2, Pla2g4a, Uqcrb, Use1, Eif4a2, Vps4b, Fam174b, Rpl27a, Rps2, Edf1, Rps5, Gm12508, C78339, Gstm1, Slc25a3, Cyb5a, Fhl1, Hnrnpa2b1,
Plce1, Ubxn1, Adh5, Ccdc6, Snap47, Emid1, Cbx3, Ftl1, Perp, Cttn, Syf2, Atp5f1a, Ca3, BC094435, Rpl24, Rbx1, Scube2, LOC100503721, Mocs2, Rpl37a, Psenen, Mien1, Mrps26, Rpl10, Med30,
S100a1, Cope, Sh3yl1, LOC100503055, Ndufa1, Eif3f, Sprr2a2, Atp6v1f, Cntnap2, Endog, Rps3, Ubxn6, Eif4g2, Asah1, Nmt1, Gns, Acer2, Ndufv3, Nptn, Eef2, Ift140, Ubb-ps, Tgm2, Trappc2l, Upk2,
Ctsd, Psmb3, Hip1r, Scarb2, Psmc3, Nme7, Fmo5, Tuba1a, Hsd17b12, Paics, Rps15, Dhx15, Myl12b, Ypel5, Nek3, Dync1h1, Clk1, Ndufa12, Tmco1, Ldhb, Tmem50b, Mrpl30, Flot1, Srp54a, Acat2,
Pcca, Col6a1, Phlpp1, Rpl15, Stmn1, Rpl18, Rpl39, LOC100505088, Pcbd2, Anp32b, Pigh, Rpl10a, Cela1, Sar1b, Adipor2, Aldoa, Gm5805, Mif, Hspb1, Npm1, Rpl23a, Rpl4, Alad, Ndrg2, Ugt1a10
